Methylhydrazine-Sulfate
Homo sapiens, Enrichr library LINCS L1000 Chem Pert Consensus Sigs

Set type: genes differentially expressed after treatment with a drug or compound
Resource: https://maayanlab.cloud/sigcom-lincs/#/Download

Up-regulated or higher (246):
AASS, ABCG2, ACAA1, ACSL1, ACTA1, ADCY1, ADD3, AK4, ALDH8A1, ANKRD10, APOBEC3B, ARG1, ARL6IP5, ASRGL1, ATP6V1C1, ATXN7L3B, AUTS2, AZGP1, BIRC3, BNIP3L, BSPRY, C7, CA2, CAMK2N1, CAPN3,
CARHSP1, CCK, CCNB1IP1, CCNG1, CCNG2, CD36, CDH1, CDH3, CDK19, CHI3L2, CHL1, CHP1, CITED2, CKS2, CLC, CLDN10, CLDN7, CLEC11A, CLMN, COBL, COBLL1, COG7, CORO1C, CPPED1, CRISP3,
CRK, CRYAB, CRYBG1, CRYM, CTSV, CXCL12, CXCL13, DAPK1, DCUN1D4, DEFB1, DEPTOR, DHTKD1, DNAJB9, DNAJC15, DNAJC6, DNM1L, DNTT, EAPP, EFHD1, EIF1AY, EIF3F, ENPP2, ENPP4, ERBB4, ESRP1,
FGF13, FNBP1, FOXC1, FRMD4B, GAB2, GABBR1, GABRP, GALNT3, GALNT6, GAS1, GATA3, GDPD5, GLDC, GLG1, GLUD2, GOLM1, GPM6B, GRB14, GREB1, GTPBP8, GZMA, GZMK, HMG20B, HOXB2, HSPA6,
HSPB8, IARS2, IDI1, IGHMBP2, IKZF1, IRX5, JADE3, KLHL21, KLHL24, KLK5, KLK6, KLK7, KLK8, KPNA2, KRT14, KRT7, LAPTM4B, LGALS2, LGALS3, LGR4, LPAR6, LTF, LZTFL1, MAGT1, MAP7,
MAST3, MB, MGAM, MGST3, MICAL2, MICU2, MMP8, MOAP1, MPHOSPH8, MS4A3, MSRB1, MUC16, MYO5A, MYRF, NDP, NFIL3, NHERF1, NLRP2, NPC2, NPIPA1, NPIPB3, NPY, NPY1R, NR1D2, NRBF2,
NUSAP1, OPN3, OPTN, OSBPL1A, OXR1, PADI2, PAIP2B, PCNA, PCYOX1, PDCD4, PDE4DIP, PDZK1, PEBP1, PECR, PEG3, PIK3R1, PILRB, PIP, PLAAT3, PLAAT4, PLK2, POLR1D, PRKAR2B, PRKCB, PROM1,
PSPC1, PTGER3, PTGER4, RAB25, RAP2A, RAPGEF2, RASSF2, RBM3, RBM47, RBP4, RESF1, RHOB, RIOK3, RIPK4, RNF144A, RNF167, RPS5, RSRP1, RUNX3, SC5D, SCGB1D2, SCGB2A1, SELENOP, SELL, SERINC5,
SERPINA5, SFRP1, SFRP4, SH3YL1, SINHCAF, SIRT3, SLAMF7, SLC1A1, SLC38A2, SNAP25, SORT1, SPIN1, SPINT2, SPON1, SPTSSA, SRSF6, SST, STK3, TACSTD2, TANK, TARP, TFAP2C, TM7SF2, TMEM135, TNFSF10,
TNFSF4, TRIB2, TRIP6, TRPS1, TSC22D3, TSPAN31, TSPOAP1, TSPYL5, TUBD1, TXNDC9, UFM1, UGP2, ULK1, VAV3, VNN1, VTCN1, WASHC4, WFDC2, ZC3H13, ZDHHC6, ZMYM2

Down-regulated or lower (249):
PRAME VSIG4 SLIT2 LPL EFNA5 LYZ AKR1C3 G0S2 ADM SRGN IFI6 CEACAM5 SFTPB ABCB6 RELN PLEK2 LGALS3BP CXCL14 USP7 ABCC3 PODXL PFN2 FBN2 TRIM14 CTSL
TMEM158 APOLD1 TBL2 SDF2L1 PLEKHM1 CXCL8 CD14 TFF3 RGS5 ZEB1 SLC35G2 SPINK1 TM4SF1 TRIM16 TRAPPC3 MYH11 IKBKE LAMA4 SLC7A11 AKR1B1 ROBO1 GPX2 PI3 POSTN TYROBP
TAF15 MX2 CES1 ALOX5 KRT10 LOX ADIRF IL6 TOR4A SFN ID1 HEY1 AKR1B10 BLCAP LGALS4 FOXF1 DUOX2 ALDH1A2 COL4A1 CSNK1A1 MAGEA12 ARHGEF40 GNAS FOXF2 MAP2K5
TESK1 HBEGF TSKU ID3 PIR PLXNA2 PROCR TCN1 ARHGEF10 HBB COLEC12 EPS8 MAGEA3 POU4F1 GSTA4 GBE1 HOPX MAGEA6 RGCC TNFRSF21 CXCL3 CD163 DEFA5 DKK1 LOXL2
NRCAM TMEM176A AKR7A2 MOXD1 FOSL1 SERPINE1 TPSB2 CEACAM6 TIMP3 REG1A MMP12 RGS13 TMEM45A MECOM CDKN2C PKIA CRABP2 SERPINE2 PSD3 QSOX1 DPYSL3 C1QB SERPINB6 IFI30 IER3
TPSAB1 EMP1 CXCL2 TBXA2R ABHD4 C4BPA MSX1 TRH ACSL5 IL1B DNMBP TCIM CASP2 PLCB3 RHBDF2 IGFBP5 ID2 SCD5 TSPAN8 ADRM1 C3 REG1B ADORA2B SLC20A1 LEF1
DDAH1 ALAS1 CEP170 LAMA3 CEACAM7 MDK LMNB1 ABCC1 SPRY4 ADAM19 MTCL1 YRDC NMU GEM EPHB2 TMEM176B ODC1 CNOT7 OAS3 NT5E C1QA NES PPARG FARSA FGFR1
DUSP4 SULF1 GCLM PCSK1 TXNRD1 GATAD2A IGFBP1 GREM1 TIMP1 FAM114A1 AKAP12 UPK1A MXRA5 ASS1 FERMT1 SYT17 TGFBI LMO2 SPP1 RNF43 LRP8 GDF15 CACNA2D2 AXL ASAP2
CHMP7 DMBT1 DACH1 FCGBP CDCP1 ASPH CHRNA3 SFTPA2 CHI3L1 OLFM4 MAB21L2 TBC1D2 FGG FTH1 VEGFA GRIA2 MX1 AKR1C1 G6PD ALDH3A1 UCHL1 RTN2 SDC1 PCP4 A2M
SYNM PLAT LAMB1 ATP10B ISL1 PARP12 DES MUC2 SORD DEFA6 MAOA PDLIM4 HS2ST1 PCGF2 SIK1 DLC1 PENK FZD10 AKR1C2 LRP4 STC1 PLTP LIMCH1 SIL1
